DNAJC21
Homo sapiens, Harmonizome dataset CM4AI KOLF21J CRISPRi Gene Perturbation Atlas

DnaJ (Hsp40) homolog, subfamily C, member 21.  (NCBI Entrez Gene Database, 134218)

Set type: gene perturbation
Association: gene-gene perturbation associations by differential expression of gene A following perturbation of gene B
Measurement: gene expression by RNA-seq

Increased expression (208):
P2RY8, RAX, BTLA, HES5, DUSP10, GJB3, LMO1, UCP3, MUC5B, PEX19, CX3CL1, SEZ6, FAM180B, TAS2R3, SRL, NDRG1, TPBGL, LAPTM5, ABCC9, CD6, SRMS, FAM167A, CEP295NL, NEU4, FABP4,
ATOH8, SLC39A12, PTGS1, SP6, AIPL1, CHRNB2, RTP1, ZNF804B, ALDH8A1, MMP20, SETSIP, SEC24A, TRIM77, SLC39A5, UBE2U, CYP4F12, PCDH8, ZNF556, RGPD3, CRX, DLL4, LEP, SPATA31G1, GPR33, RHCE,
DNAAF1, FMO2, TMPRSS4, TMPRSS3, IFIT1B, XKR3, LY6H, AVPR1A, C3AR1, ALDOB, SPMAP1, CIMIP1, SPATA31H1, SMIM45, ACP4, ARMH2, MINAR2, TTLL13, TMOD4, UGT2B4, TBX10, C15orf62, SLC22A25, CATSPER1, MAG,
ERVFRD-1, NXPE2, MAGEB3, C4orf17, KLHL33, ELAVL4, AWAT1, SH3TC2, S100G, GATA3, PRDM7, RNF183, CNGA3, MOV10L1, FGFBP1, C7orf57, SBSN, GLIPR1L2, OR2A25, SGCA, HAMP, CALHM1, HOXD3, C11orf16, CYP4F22,
CAGE1, DRD2, DRD4, RPS27, BPIFB4, BPI, CTAGE4, NOG, EDN1, EXTL1, GP5, TNR, BTNL3, HHLA2, HHATL, MUC17, ISLR, KCNN4, CTSS, CFI, TCAP, LOXHD1, C1orf105, MYADML2, KCNA2,
IL25, OR14J1, TPPP2, PIP, IL1B, LRRK2, FBXO40, SAMD5, EPHA10, CTXN2, MESP1, ITGB3, CFB, SPATA3, PLGLB2, SGK2, MAGEC3, STOML3, EPO, SERPINC1, SLC38A11, FUT5, TGM4, FGF13, CD80,
SLC51B, BPIFC, MAPK8IP2, ATP6V0D2, ACKR3, DNAJC28, ADRA1B, SMCO3, NACA2, DSPP, WNK4, GNG8, PDCD1, PRSS56, SHOX2, NUTM2A, PRSS21, CEP63, TRAPPC14, ERAL1, PTH2R, SCN3B, KCNAB3, KIAA1328, PRELID2,
CELF3, ARHGAP40, PTPN14, MBNL1, GOLGA8K, LHX5, TSHR, LDB3, TMEM109, DYRK1B, FAM50A, RPF1, EIF2S3, CUL4A, LEMD3, OLA1, DIPK2A, AGTPBP1, MAST4, RAB11FIP2, COX20, KLHL18, FBN1, FKBP8, KCNAB1,
MXRA8, CTNNA2, KCNQ3, SAAL1, ALS2CL, RABIF, LYG2, CRELD1

Decreased expression (83):
- APP-DT (APP divergent transcript)
- MS4A15 (membrane spanning 4-domains A15)
- ZNF454 (zinc finger protein 454)
- RAB3IP (RAB3A interacting protein)
- GYS2 (glycogen synthase 2)
- NWD2 (NACHT and WD repeat domain containing 2)
- NPB (neuropeptide B)
- KIF19 (kinesin family member 19)
- CLNK (cytokine dependent hematopoietic cell linker)
- RFC3 (replication factor C subunit 3)
- COL11A2 (collagen type XI alpha 2 chain)
- DRP2 (dystrophin related protein 2)
- PDYN (prodynorphin)
- EQTN (equatorin)
- CFAP298 (cilia and flagella associated protein 298)
- USP3 (ubiquitin specific peptidase 3)
- ABHD15 (abhydrolase domain containing 15)
- MYOT (myotilin)
- INO80E (INO80 complex subunit E)
- TRIM69 (tripartite motif containing 69)
- WDR93 (WD repeat domain 93)
- OVGP1 (oviductal glycoprotein 1)
- NHP2 (NHP2 ribonucleoprotein)
- SIX3 (SIX homeobox 3)
- CPZ (carboxypeptidase Z)
- TEX29 (testis expressed 29)
- CCDC159 (coiled-coil domain containing 159)
- SLC52A1 (solute carrier family 52 member 1)
- MAP3K19 (mitogen-activated protein kinase kinase kinase 19)
- C10orf105 (chromosome 10 open reading frame 105)
- CHERP (calcium homeostasis endoplasmic reticulum protein)
- GPR149 (G protein-coupled receptor 149)
- BRDT (bromodomain testis associated)
- SVOP (SV2 related protein)
- CFAP126 (cilia and flagella associated protein 126)
- GDPD4 (glycerophosphodiester phosphodiesterase domain containing 4)
- VIL1 (villin 1)
- RAB5C (RAB5C, member RAS oncogene family)
- ARHGEF15 (Rho guanine nucleotide exchange factor 15)
- OAS3 (2'-5'-oligoadenylate synthetase 3)
- KCNJ12 (potassium inwardly rectifying channel subfamily J member 12)
- TMED7 (transmembrane p24 trafficking protein 7)
- FH (fumarate hydratase)
- GPNMB (glycoprotein nmb)
- FAM120B (family with sequence similarity 120 member B)
- SCAMP1 (secretory carrier membrane protein 1)
- THOC1 (THO complex subunit 1)
- ANXA7 (annexin A7)
- SMPD4 (sphingomyelin phosphodiesterase 4)
- ATP5F1E (ATP synthase F1 subunit epsilon)
- FMO5 (flavin containing dimethylaniline monoxygenase 5)
- DOT1L (DOT1 like histone lysine methyltransferase)
- LGALS7B (galectin 7B)
- SPDYE16 (speedy/RINGO cell cycle regulator family member E16)
- RGPD5 (RANBP2 like and GRIP domain containing 5)
- ZFTRAF1 (zinc finger TRAF-type and ring finger containing 1)
- ZNF888 (zinc finger protein 888)
- NRG4 (neuregulin 4)
- HOGA1 (4-hydroxy-2-oxoglutarate aldolase 1)
- FICD (FIC domain protein adenylyltransferase)
- C1orf35 (chromosome 1 open reading frame 35)
- ITCH (itchy E3 ubiquitin protein ligase)
- TANGO2 (transport and golgi organization 2 homolog)
- ATP8B2 (ATPase phospholipid transporting 8B2)
- PRDX2 (peroxiredoxin 2)
- PURB (purine rich element binding protein B)
- BTBD3 (BTB domain containing 3)
- TYW1B (tRNA-yW synthesizing protein 1 homolog B)
- VPS13A (vacuolar protein sorting 13 homolog A)
- PNKD (PNKD metallo-beta-lactamase domain containing)
- UAP1 (UDP-N-acetylglucosamine pyrophosphorylase 1)
- MRPS23 (mitochondrial ribosomal protein S23)
- SARAF (store-operated calcium entry associated regulatory factor)
- TRO (trophinin)
- ZNF274 (zinc finger protein 274)
- RMP64 (ribonuclease MRP subunit p64)
- PIK3C2A (phosphatidylinositol-4-phosphate 3-kinase catalytic subunit type 2 alpha)
- RBM43 (RNA binding motif protein 43)
- RBM46 (RNA binding motif protein 46)
- MEN1 (menin 1)
- ZNHIT3 (zinc finger HIT-type containing 3)
- OCA2 (OCA2 melanosomal transmembrane protein)
- DNAH14 (dynein axonemal heavy chain 14)
